Set: Idarubicin-4 mg/kg in Saline-Rat-Heart-14d
Species: Rattus norvegicus
Database: Enrichr library DrugMatrix
Set type: genes differentially expressed in rat or human cells and tissues after a compound
Resource: https://ntp.niehs.nih.gov/drugmatrix/

Up-regulated or higher (268):
Abra, Acaa2, Acox1, Adam15, Adamts1, Adprhl1, Ak3, Akap17a, Alpk3, Amfr, Ankmy2, Ankrd13c, Anxa5, Ap1s2, Ap2m1, Arhgap44, Arl2bp, Atp6ap2, Bag3, Bri3, C10h17orf58, C17h6orf62-ps1, C1qa, C1qb, C1qbp,
C1qc, C1s, Calm2, Capg, Carhsp1, Cblb, Ccdc80, Ccnt2, Cd14, Cd36, Cdkn1a, Cebpd, Cep85, Cfl1, Chmp5, Clic2, Clic5, Clpx, Cltc, Clu, Col4a1, Coq10a, Cox6a2, Cp, Cpd,
Cpt1a, Cpt1b, Cr1l, Cryab, Csde1, Ctsl, Ctss, Dab2ip, Dcn, Ddc, Depp1, Dlc1, Dsp, Dync1i2, Ece1, Echdc2, Eef1b2, Eif4ebp1, Emc3, Enc1, Ephx1, Ephx2, Fam107a, Fam111a, Fam162a,
Fcgrt, Fgl2, Fhl1, Fkbp5, Flna, Fth1, Gabarap, Gal, Gda, Glod5, Gnao1, Golga7, Gpc1, Gpcpd1, Gpihbp1, Gpnmb, Guk1, Gyg1, Hadh, Herpud1, Hip1, Hmgn1, Hmox1, Hnrnpa1, Hnrnpk,
Hnrnpm, Hprt1, Hspb6, Hspb7, Id1, Ifngr1, Irf2bpl, Itga7, Itgb1, Itm2c, Itpa, Ivns1abp, Kank1, Kdelr2, Klc1, Klf15, Klf9, Pnp, Lamp1, Lamp2, Laptm4b, Ldha, Ldhal1, Ldhb, Lgals3,
Lrg1, Lrp1, Lypla2, Lyve1, Map1a, Mfge8, Mgp, Mmp2, Mrfap1, Mtus1, Myh9, Mylk3, Ndrg1, Nedd4, Nedd8, Nek7, Nme2, Nnt, Nomo1, Nrbp2, Nup93, Oas1k, Optn, Osbpl9, Pabir1,
Pacsin2, Parm1, Pccb, Pde4dip, Pdk4, Pdlim1, Pdlim3, Pdlim5, Penk, Pex5, Pitrm1, Pln, Plxnb1, Pnpla2, Pnrc1, Popdc2, Ppfibp1, Ppm1b, Ppp1cb, Prdx1, Prodh1, Prpf39, Psma6, Psmc1, Psmd12,
Psmd2, Psme1, Ptpn11, Pts, Pttg1ip, Pyroxd2, Qki, Rack1, Ramp2, Rapgef5, Rbbp6, Rbbp7, Rere, Retsat, RGD1561181, RGD1564906, Rheb, Rhot1, Rnase4, Rnf10, Rock2, Rpl10, Rpl10a, Rpl23, Rps10,
Rps19, Rps3a, Rps6, Rps8, S100a4, S100a9, Scn7a, Sec31a, Selenof, Serpina3n, Serping1, Sesn1, Slain2, Slc16a1, Slc25a4, Slc30a9, Slc3a2, Slc4a1ap, Slc7a6, Snrpel1, Sod1, Son, Sorbs1, Sorbs2, Xdh,
Sparcl1, Spon1, Sptbn1, Srsf5, Stard7, Stat3, Stmp1, Sult1a1, Tceal9, Tcp1, Tcp11l2, Tgm2, Thada, Tln1, Tmed10, Tmed2, Tmed9, Tmem252, Tnrc6a, Tns1, Tprg1l, Tpsb2, Tpt1, Trappc13, Trim72,
Trpc4ap, Tsen34, Tubb4b, Tubb5, Txn1, Txnip, Uba2, Ube2b, Use1, Vamp5, Vim, Vwf, Wbp1l, Wbp2, Ybx1, Ybx3, Zfp36l2, Zfx

Down-regulated or lower (332):
Podxl, Eif5, Dnajc15, Hccs, Lmod2, Prph, Hadhb, Taldo1, Ehd2, Ldb3, Mgat3, Wdr1, Src, Dhrs7, Col5a1, Cavin3, Atp5mc1, Col6a1, Tefm, Mlip, Cox19, Rps11, Fam89b, Zdhhc20, Ngdn,
Slc38a2, Micos10, Pmm2, Igfbp5, Cox8b, Lamb1, Mtx2, Psma1, Iqsec2, Otud4, Snapin, Lix1l, Zdhhc4, Tmem80, Lman1, Ndufa3, Ntmt1, Mag, Smad5, Ackr3, C1h19orf12, Cycs, RT1-Da, Ndufs7, Mmp15,
Septin4, Ddit4l, Cd74, Arl6ip5, Kmt2b, Aldh5a1, Lrrc4b, Vps51, Bola3, Mrpl4, Abhd18, Pmp22, Mrps7, Mrpl28, Ndufa5, Gpsm1, Crat, Hhatl, Chchd3, Sparc, Memo1, Dhrs7c, Emc2, R3hcc1, Cstb,
Mrpl45, Cox14, Slc35f5, Dnaja2, Id3, Atp5po, Rcan2, Arl1, Hikeshi, Ibsp, Plpp7, Arid2, Mcee, Smim3, Mfap5, Tfrc, HIST1H4B, Ppp1r14c, Pcsk6, Fam120a, Bcap31, Phldb1, Dnlz, Timm10, Rtn2,
Fbxw11, Ywhah, Atp5f1d, Bckdk, Ppp1ca, Arhgap21, Schip1, Hopx, Nob1, Uqcc2, Sh3bgr, Oxa1l, Sdhb, Acsl1, Pxmp4, Tpm1, Mpc1, Ttc1, Mrps28, Tacr1, Phpt1, Kgd4, Col6a3, Mrpl41, Zeb1,
Prr14, Abtb2, Hcfc1r1, Cyb5b, Rd3l, Cox10, Mrpl3, Fabp4, Ndufb5, Dhrs11, Manf, Lamtor2, Lynx1, Atp1b1, Col4a5, Akt2, Nap1l4, Rnpep, Mrps18b, Araf, Pxmp2, Smap2, Serpinh1, Ckm, Higd2a,
Samm50, Zfp330, Tardbp, Eci3, Cdc42ep3, Med10, Rps15, Ppa1, Scoc, Rgs5, Psmd3, Pkdcc, Tppp3, Mavs, Tle5, Tmem14c, Hectd1, Ehd4, Myl3, Tmem65, Smagp, Mrpl46, Fuom, Psmb3, Snrnp27,
Coq5, Cox7a2l, Alas1, Rab3a, Lsm5, Uqcrc2, Alas2, Tmem134, Dnpep, Timm17a, Acadvl, Bmal1, Rrad, Tbca, Mtch2, Macrod1, Suclg1, Dcxr, Txlnb, Rxrg, Pole4, Sirt5, Htra3, Brd2, Akt1,
Nrep, Fahd2a, Casq2, Aqp7, Immt, Ube2g1, Khk, Acot13, Inha, Pgk1, Slpi, Cops9, Park7, Calm3, Ccng1, Mims1, Tmem150a, Hspa5, Mcrip2, Atp5f1c, Ccdc141, Pfdn1, C18h18orf32, Uqcc1, Psmb7,
Acadm, Ndufb10, Slc25a20, Doc2g, Clpp, Cavin2, Tmem41a, Hspa8, Obscn, Mfn2, Chordc1, Tmem38a, Efnb3, Ltbp4, Acads, Arf5, Alkbh3, Rtl8a, Acat1, Mrps35, Cd1d1, Mrps9, Hddc3, Chst10, Mrpl42,
Plpp3, Trap1, Actn2, Sert1, Snw1, Rangrf, Hspe1, Hacd1, Itgb1bp2, Fhl2, Timm8a1, Ufsp2, Ca14, Ssbp2, Col5a3, Ola1, Mrps25, Mtfp1, Ccl5, Bsg, Spink8, Cavin1, Snn, Tagln2, Pgm1,
Phospho1, Nptxr, Arhgap8, Arpc1a, Myadml2, Cox7b, Rpl39, S100a1, Lage3, Cmbl, Tnni3k, Ndufb8, Hdip1, Akr1b1, Mrpl16, Rps17, Mrpl43, Pcsk7, Tsc22d4, Phb2, Eln, G0s2, Ndufaf8, Tmem204, Mybpc3,
Babam2, Ndufa10l1, Plxnd1, Ppp1r18, Cd53, Cs, Ndufs6, Ndufb7, Rnf114, Pla2g5, Pofut2, Pdk1, Tnni3, Coa5, Ndufv2, Card19, Vmp1, LOC690109, Me3, Atp5mc3, Anp32e, Acta1, Apln, Shb, Lgals1,
Tigar, Msrb1, Myadm, Ptgis, Mrps16, Mrps24, Timm21
